Traf3 KO mouse GSE48818 sample 2366
Mus musculus, Enrichr library Gene Perturbations from GEO

Study: GSE48818
Set type: genes differentially expressed after knockdown, knockout, mutation or overexpression of the named gene
Resource: http://www.ncbi.nlm.nih.gov/geo/

Up-regulated or higher (251):
Sipa1l1, Lysmd2, Eps15, Zfp52, Psmd14, Pdlim1, AI314180, Ppm1k, Ptpn14, Ivns1abp, Ezr, Tlr7, Arid3b, Fbxl3, Cyb561a3, Sox5, Plcd3, Lnx2, Rasgrp3, Snap29, Cd86, Apoe, Sema7a, Sp110, Cd80,
Rhbdf1, Serinc3, Slc15a2, Cep83, Tbc1d9, Recql5, Acy1, Grm6, Spcs3, Hmgn3, Rigi, Sptb, Prps2, Fgd2, Cd180, Tbc1d10c, Adgre5, Gbp2b, Robo1, Sp140, Ergic1, Trim40, Mcl1, Csprs, Rassf4,
Dnase1l3, Nfkbie, Suclg2, Fcho2, Gng13, Ptpn1, BC147527, Tsc2, Neo1, Cd274, Rin3, Igsf9, Tnfsf4, Zcwpw1, Ccl4, Spib, Gpx7, Sh3bgrl, Tmem154, Man2a1, Ltb, Plpp3, Bnip5, Rb1, Chrnb1,
Ly96, Plek, Fcrl5, Mcoln2, Vcl, Eif1a, Caln1, Ebi3, Tbc1d22a, Oosp2, Irag2, Avil, Rtn4ip1, Acbd4, Hmces, Cmtr1, Prmt2, Immp2l, Oosp1, Stx7, Fgd6, Pacs1, Sh3bgrl2, Nfkbid, Fut8,
Neu1, Kctd20, Cyfip1, Ppm1l, Msh6, Pld4, Ly6a, Erfe, Stt3b, Erdr1x, H2-Q8, Stoml1, Tcf4, Man1a, Adm, Isg15, Ccdc28b, Psmb1, Dnajc7, Lacc1, Hsph1, Tg, Pdia4, Rab31, Nopchap1,
Ctla4, Pde8a, Unc119, Tnfrsf19, Gnb3, Uvrag, Vim, Cxcr5, Rnft2, Sspn, Slc29a3, Phgdh, Cyp51, Mbnl2, Ehd1, Ero1b, Dhx33, Ccnd2, Zbtb32, Fxyd6, Tpst1, Rap1gap2, Tnfaip8, H2-K1, Optn,
Nup160, Eppk1, Fhit, Gstt3, Nacc2, Hk2, Qrsl1, Cobll1, Agpat4, Zfp160, Tap2, Psg23, C2, Hdac4, Rubcn, Hspg2, Sik1, Ackr2, Zfp296, Cd9, Irak2, Myadm, Slamf9, Ticam2, Camk2n1,
Marcks, H2-Q5, Gpr34, Atp2a3, Gpr137b, Snx9, Rdh12, Plac8, Ppfibp2, Abca3, Adamtsl4, Ralbp1, Wnt10a, Plscr1, Gm14137, Il15, Plp2, Gbp3, Tcstv3, Nid1, Cdc42bpb, S100a6, Serp1, Atf3, Tmem87a,
Cd59a, Chst7, Pafah1b3, Fah, Plk1, Kctd3, Tcstv1a, Jpt2, Ffar4, Il9r, Kynu, Plekhb2, Nxpe2, Cyb5r2, Sgk3, Hsp90ab1, Twsg1, Rilpl2, Gns, Mavs, Ptk2, AF067061, Mettl4, Sel1l3, Gbp2,
H2-Ea, Il5ra, Diras2, Prkcb, Neurod4, Pou2af1, Ttpal, Plin3, Tmod3, Arid3a, Mtmr14, Pstpip2, Nsf, Il10, Arhgap24, Kctd12, Sp140l2, Slc20a2, Vars1, Zfpm1, F9, Ly6k, Blk, Timd2, Fbxw13,
Ints4

Down-regulated or lower (349):
1700025G04Rik, 1810009J06Rik, 1810009N02Rik, Aatk, Abcc3, Abhd8, Acp6, Actn2, Adgrg5, Ahsp, AI467606, Akap12, Alas2, Alox5ap, Ank, Anxa1, Anxa2, Anxa3, Apobr, Apol7c, Aqp1, Aqp9, Arap3, Arhgap9, Arl11,
Arl4c, Arrb2, Arrdc4, Asb2, Atp1b1, Atp1b3, Atp5if1, Axl, B3gnt8, BC021614, Bcl11a, Bcl11b, Bcl6, Bcl7a, Bex3, C1qb, C1qc, C3, Camp, Casp1, Castor1, Ccdc92, Ccl9, Ccr6, Ccr7,
Cd14, Cd160, Cd177, Cd209d, Cd247, Cd27, Cd28, Cd3d, Cd3e, Cd3g, Cd5, Cd6, Cd82, Cd8b1, Cdc42ep3, Cdk2ap2, Cdk5r1, Cebpb, Cela1, Chchd10, Chi3l1, Chil3, Chst1, Ciita, Cirbp,
Clec10a, Clec4b1, Clec4d, Clec4n, Cmc1, Col5a1, Coxfa4l3, Csf3r, Csrp2, Cst3, Cst7, Cstdc4, Ctnna1, Ctsb, Ctse, Ctsg, Ctsw, Cxcr3, Cyp27a1, Dapl1, Ddit4, Dennd3, Dgka, Dnajc15, Dok2,
Dpp4, Dusp1, Dusp2, Dynlt2b, Ear10, Ear12, Ear4, Elane, Ell3, Emb, Emp1, Ephx1, Evl, F13a1, F2r, Fam117a, Fam78a, Fcer1g, Fcer2a, Fcgr3, Fcgrt, Fcna, Ffar2, Fkbp11, Foxp3,
Fpr2, Frat2, Fxyd5, Fyb1, Gadd45g, Gata2, Gata3, Glipr2, Glrx, Glrx5, Gpc1, Gpr171, Gpr68, Gpr83, Gstk1, Gstm5, Gsto1, Gzmm, H1f2, H2-M2, H2bc7, H2bc9, H3c13, H3c4, H3c6,
H3f3b, Hcst, Hdac7, Hebp1, Hdc, Hk3, Hmgn1, Hmgn2, Hmox1, Hp, Hpgd, Hsd11b1, Hvcn1, Idh2, Ifitm2, Ifitm3, Ifitm6, Ifngr1, Igfbp4, Il17ra, Il18r1, Il1b, Il27ra, Il4i1, Il7r,
Irf8, Itgad, Itk, Izumo1r, Klf13, Klk1, Klk8, Klra17, Klra18, Klra4, Klra7, Klrd1, Klre1, Klrg1, Kmo, Krt10, Krtcap3, Lat, Lck, Lcn2, Leprotl1, Lgals3, Lgmn, Limd2, Lmo2,
Lpar6, Lpl, Lrg1, Lrig1, Lrrk2, Lst1, Ltb4r1, Ltf, Ly6c1, Lynx1, Lyz2, Maged1, Mgst1, Mgst3, Mmp9, Mns1, Mpo, Msrb1, Mt1, Myl4, Myo1f, Nck2, Neurl3, Ngp, Nkg7,
Ear2, Nrn1, Nrp1, Nsg2, Nupr1, Ogfrl1, P2ry13, P2ry6, Pcgf1, Pde2a, Pf4, Pglyrp1, Pi16, Pid1, Pilrb1, Pip4p2, Pitpnm2, Pld3, Ppic, Ppp1r9b, Prdx5, Prg2, Prkch, Prkcq, Prkd3,
Prkra, Prss34, Prtn3, Ptk2b, Pxdc1, Pxk, Pygl, Rab32, Rab3d, Ramp1, Rell1, Retnlg, Rgcc, Rgs10, Rhog, Zfp36, Rnf144a, Rnf145, Rpl3l, S100a4, S100a8, S100a9, Samsn1, Sap30, Saraf,
Sat1, Satb1, Sccpdh, Scd1, Sdc3, Selenop, Selplg, Sema4a, Septin9, Serpinb1a, Serpinb6a, Sgk1, Sh2d1a, Sh2d2a, Sidt1, Sirpb1a, Sit1, Slc11a1, Slc2a3, Slc2a6, Slc40a1, Slco2b1, Slfn1, Slpi, Smad1,
Smpdl3a, Smpdl3b, Socs2, Socs3, Xdh, Sorl1, Sort1, Sostdc1, St6gal1, St6galnac2, Stard10, Stat4, Stx1a, Sun2, Tacstd2, Tceal9, Tcf7, Tdrp, Tgfbi, Tha1, Thumpd1, Thy1, Tiam1, Tle5, Tmem108,
Tmem176b, Tmem38b, Tmem51, Tmem86a, Tnfaip8l2, Tnfrsf4, Trat1, Trem3, Treml4, Trf, Trib2, Txnip, Tyrobp, Ugt1a10, Vcam1, Vopp1, Vpreb3, Wfdc21, Xcl1, Xlr4a, Xpc, Zap70, Zfp608, Zyx
